Gene list: 24hr fenofibrate
Species: Rattus norvegicus
Database: Enrichr library TG GATES 2020
Set type: genes differentially expressed in rat or human cells and tissues after a compound
Resource: https://toxico.nibiohn.go.jp/english/

Genes (1246):
Ass1, Hibch, Ddx18, Myo1b, Msra, Papss2, Xdh, Chkb, Rad1, Chek1, Gmppa, Daam1, Aco1, Ncapg2, Slc17a4, Cenpf, Rdh5, Amotl2, Tmem176b, Ephx2, Plk4, Arid4a, Apol9a, Rrs1, Abhd6,
Fabp3, Sgsm2, Dag1, Plin5, Coq8a, E2f1, Ncapd3, Slc25a20, Manea, Cyp27a1, Atxn1l, Sgcb, Ndst1, Hsp90ab1, Lrp5, Metap1d, Ddias, Mdc1, Rnf121, Irs2, Gpsm2, Chka, Kif20a, Ube2n, Iqgap3,
Fam20b, Chchd6, Ddc, Hadhb, Mterf4, Ca5a, Acot2, Tat, Colq, Dipk2a, Spc24, Ercc6l, Fastkd2, Eif4ebp3, LOC102546432, Tyms, LOC134484068, Pkdcc, Gmnn, Magt1, Pabpc1l2a, Klkb1, Slc16a6, Prodh1, Adam22,
Ube2t, Vrk1, Zfp593, Tubgcp2, Chpt1, Cdc20, Manf, Kif18b, Rbpms, Aldh4a1, Cct6a, Slc2a2, Clcn5, Chchd10, Cdo1, SMS-PS, E2f8, Pnpla8, Mphosph6, Slc12a2, Vegfb, Nat8, Zfyve21, Gtse1, Dph3,
Stil, Inpp1, Pmf1, Spc25, Xpo4, Nudt5, Whamm, Nap1l1, Naga, Abhd15, Ift25, Dio1, Atosa, Pde8a, Gramd2b, Wfdc3, Edem1, Psma2, Ghitm, Smim1, Msh3, Hip1, Gas2l3, Cdt1, Odf2l,
Ftsj3, Gstp3, Jun, Dap, Slc38a3, Gys2, Rrp1, Fads3, Selenop, Ptgr2, St6gal1, Chaf1a, Anapc15, Hlcs, Fancb, Bnip1, Naa20, Cyp4b1, H2ax, Rfc4, Dstl1, Saxo4, Appl2, St3gal1, Slc16a12,
H6pd, Rcan1, Acox2, Cebpg, Fgf21, Zmym1, Pold1, Lancl2, Mplkip, Irf2bpl, Armc9, Ube2s, Coq3, Eif2b3, Serpina7, Mbd2, Psmd14, Dact2, Ero1b, Crot, Ndufaf4, Smc2, Gale, LOC100365089, Ttc7a,
Cenpi, Srpk1, Rchy1, Gins1, Cep70, Fndc4, Nim1k, Ldhd, Rsbn1, Aplp2, Ppp1r3b, Icam1, Tcf19, Usf3, Kif23, Pklr, C1h10orf143, Popdc2, Lurap1l, Nceh1, Polr2c, Kmo, Abcc8, Dpyd, Eif4e3,
Pdxkl1, Il6st, Ska3, Slc2a1, Rbmxl1, Plbd1, Higd1a, Pold3, Psmb3, Usp10, Enpp1, Cdca5l1, Dhtkd1, Mycl, Chd1l, Cyp4a3, Pde4b, Rps2-ps10, Nr2c1, GM7935, Mgat2, Pcsk6, Shcbp1, Abcd2, Timeless,
Timm8a1, Sdad1, Arhgap11a, Pttg1, Rad54l, Phf5a, Lsm8, Map7d1, Cenpm, Ppm1k, Tkfc, Slc25a38, Chd9, Mlh1, Cenpn, Pkib, Ugp2, Mrpl18, Neto2, Tk1, Adck5, Smarcb1, Aldh3a2, Dscc1, Fabp12,
Pptc7, Srd5a3, Bud23, Vnn1, Jpt1, Acot12, Cldn25, Fbxl4, Agxt, Slc44a1, Sgpl1, Dsn1, Sun2, Depdc1, Hsdl2, Psip1, Aurkb, Rnps1, Slc20a2, Mospd2, Timcc, Cdkn2d, Eci2, Adap2, Gpd2,
Emc1, Haus8, Parp9, Esco2, Apbb2, Gnmt, Amacr, Homer1, Pbk, Ppia, Camkk2, Ugt2a1, Onecut2, Clmb, Upk1b, Bcl6b, Psmd13, Hoga1, Wipi2, Tysnd1, Mms22l, Cask, Nr3c1, Nup93, Lrp3,
Aig1, Txndc11, P2ry14, Aff1, Tceal1, Nrg1, Dgat1, Sds, Adh7, Mcm8, Zmat2, Ppp1r7, Ankh, Hexb, Smoc1, AMD2, Hjv, Tln2, Mims2, Smc4, Ppp2r2d, Cidea, Melk, Nr1d2, Thoc6,
RPS4L, Arf2, Gmppb, Pex11a, Nasp, Eif2ak3, Btg3, Acot8, Setd4, Cenpw, Mafb, Psmc5, Chrna2, Fads2, Dennd2d, Raph1, Saxo6, Kif14, Rpa2, Mapk1, Saal1, Psat1, Rrp12, Thop1, Dhrs7,
Fmo5, Enpp3, Acadm, Coq5, Pex19, Chaf1b, Hnrnpl, Grpel1, Bhmt2, Arhgap19, Spsb4, Slc66a3, Tbc1d31, Banf1, Cenpk, Adrb2, Cenpl, Amigo3, Oaf, LOC102550606, Cebpz, Slc27a5, Sec61a1, Arrdc4, Psmd6,
Extl1, Rbbp8, Creb3l3, Epn2, Fam72a, Gsdmd, Polr1e, Bbs2, Tcp1, C1rl, Qpct, H19, Fabp7, Hmmr, Gadd45a, Acadsb, Snrpe, Pak1ip1, Hsf2, Tubg1, Stip1, Nup205, Mrpl35, Polr3g, Psmd1,
Pold4, Aldh1a1, Fabp5, Ldha, Cdk1, Psmd2, Dpy19l3, Ethe1, Pno1, Slc2a5, Psmc4, Dhrs4, Timm17a, Cstf2, Dcaf6, Zpr1, Ucp2, Hadha, Ncapd2, Lsm4, Timm21, Top2a, GM50478, Fgfr3, Pank2, Ppih,
Brca1, Lima1, Birc5, P4hb, Ivd, Mmd2, Rpp30, Parpbp, Id1, Apeh, Zfp367, Rhbdf1, Foxm1, Elovl1, Slc46a3, Nuf2, Lrrn4, Cyb5r3, Asf1a, LOC100909491, Gpcpd1, Kng2, Cdca8, Sel1l, Gldc,
Tsx, Tusc3, Plekhb1, Abtb3, Mcrip2, Eif1ax, Gprasp2, Map2k6, Slc1a2, Slc25a42, Bub1, Acat1, LOC102554796, Eloc, Nde1, Per2, C18h18orf54, Emc6, Crat, Ezh2, Cyp4f1, Cacna1d, Fmo3, Nfat5, Dhdds,
Coa5, Hpf1, Dlgap5, Lin54, Acy3, Rab40b, Mzt1, Tmem86a, Nav2, Ddit4, Arhgef19, Ccnb2, Cmbl, Cpq, Parvb, Psmc1, Chek2, Pbdc1, Rnf39, Hmgn2, Tlcd4, C1S1, Il1r1, Bhlhe40, Cyp2f4,
Eif2b2, Mlycd, Rbm43, Ceacam1, Ttc36, Acsl3, Rnase4, Nup85, Hspd1, Cacybp, Xrcc2, Aqp3, Aox1, Abhd12, Nkain1, Rnf126, Aldh1l1, Col18a1, Dusp1, Slc37a4, Mpc1, Wscd1, Mxd3, Agpat3, Nop9,
Pck1, Rhof, Atp6v1d, Pter, Mtmr7, Dynll2, Pctp, Smarcc1, Lgals9, Stk24, Xtbd1, Snx14, Atp6v1e1, Impdh2, Ddx28, Chmp6, Aspm, Fkbp11, Acot1, Fgfr4, Fbxo5, Tfpt, Olr59, Slc39a7, Klrg1,
Tsku, Mrpl12, Klf11, Asf1b, Inhba, Tmem106b, LOC100912167, Znrd2, Sorl1, Ccnd1, COX20B, Ncaph, Polh, Reep4, Ipo4, Aco2, Tube1, Adipor2, Avpr1a, Slc22a17, Ptprf, Blm, Slc25a23, Sapcd2, Hebp2,
Slbp, Cct2, Ncaph2, Trmt6, Tmem126a, Acvr1, Coq10a, Cyp2t1, Ccng2, Lcn2, Pank1, Pbxip1, Tubb6, Htatip2, Pfdn4, Iyd, H2AW, Fdx2, Tp53inp2, Cmss1, Acmsd, Uhrf1, Mrm2, Mat1a, Osgepl1,
Hao2, Thg1l, Aspg, Plpp2, Psmd3, Elapor1, Trim59, Pgp, Gmfb, Impa2, Thrsp, Hsph1, Tubb4b, Cdc25b, Prc1, RT1-S3, Anxa7, Hscb, Plin2, Snrpd1, Ppie, Cyp2d4, Wdr18, Pex16, Bkgd,
Apobec1, H2bc21, Rad17, Rfc3, Pdk1, Cd46, Lims2, Slc22a5, Timm10b, Bmf, Pold2, Crip2, Cdk5rap2, Myo6, Rogdi, Gls2, Surf4, Elovl6, Ubap2, DYNLT1A, Tma16, Pygl, Serpinb1a, Aifm2, Ndufaf7,
Got1, Dtymk, Sez6, Nudt13, C2h4orf46, Mrpl13, Apex1, Sass6, Spdl1, Calr, Ak6, Gnat3, Rtn4rl2, Hsd17b4, Hat1, Nob1, Bex3, LOC102555928, Oas1a, Ciao2b, Mad2l1, Pdk4, Rrm1, Cibar1, Magohb,
Atp11c, Wee1, Tamm41, Cgref1, Spmip11, Kcnk5, Zfp385a, Myo1c, Dhrs13, Sdf2l1, Atoh8, Xpnpep2, Xrn1, Kcna5, Cdca7, Ddx39a, Acbd6, Sec31a, Nudcd2, Ccnf, Odc1, Cenpu, Slc25a15, Rbp2, Akr1c14,
G2e3, Lsm3, Noc2l, Mis18a, Pole, Apoa4, Lto1, Hmgcs1, Slc4a4, Mboat1, H2az1, Etl4, Nsmce1, Ccdc86, Rtn4, Decr2, Eci1, Cks2, Snrpa1, Mcm3, Nsd3, Isoc2b, Exosc8, Dnajb9, Zbtb20,
Slc25a48, Plekha4, Gtf3c3, Kif21a, Mix23, Nop56, Cenpt, Apol7a, Faap20, Abca8a, Mmgt2, Dus2, Stac3, Coro2a, Cited2, Mrpl49, C1h9orf40, Ska1, Tmed9, Diaph3, Slco2b1, Sqle, Agtrap, Pole2, Sdsl,
Ppp2r1b, Decr1, Asgr2, Rbl1, Haus4, Slc6a9, Cct8, Nipsnap1, Gde1, Nrep, Timm9, Cyp4a1, Rad21, Ucp3, Nt5c3b, Spag5, Nat8f4, Slco1a6, Adsl, Dut, Vcf2, Inhbe, Phyhd1, Arap1, Pnpo,
Rcc2, Ergic2, Cd1d1, Plek2, Ca3, Nup155, Scly, Ifrd2, Ddx49, Map3k20, Tsen15, Fn3k, Ablim3, Rab30, Ap1s3, Hsd17b2, Suclg1, Mrpl51, Fbxo21, Cpt2, Hmgcs2, Stat3, Cpt1a, Kmt5a, Srsf10,
Fubp1, Dmtn, Uox, Tomm5, Smim26, Dpt, Trmt10b, Mki67, Psmb7, Serpinf2, Cct5, Hspbp1, Nup133, Sh3bp4, Mdh1, Cyfip2, Angptl3, Racgap1, Dnajc9, Hyou1, Cd14, Hacl1, Sorbs1, Tsc22d1, Gins4,
Hspe1, Prxl2b, Cstf3, Kifc1, Nherf1, Znrf1, Tnfrsf12a, Larp1b, Prrg4, Rfc2, Nusap1, Atad2, Arfgap3, Sacs, Nsmce3, Gpt2, Cyp4f4, 2810025M15Rikl, Hexim1, Wipi1, Qrsl1, RGD1564480, Tcerg1, Mgll, Pagr1,
Rad51ap1, Gna14, Miox, Psma4, Crybg2, Adcy10, Snrpf, Cyp4f6, Mtmr11, Hsd11b2, Ehhadh, Cbx5, Ces1d, Ppp1cb, Trps1, Ube2b, Vps36, F5, Slc46a1, Krcc1, Ssr3, Bbox1, Nrbp2, Sult2b1, Scarb2,
Wsb1, Fxn, Pclaf, Sorbs3, Cct7, Tiparp, Otub2, Fga, Ilf2, Arl6, Mcm5, Smim14, Glyatl2, Pah, Nt5e, Tmem123, Tsc22d3, Map4k4, Lig1, Cyp2j4, Psmd12, Dao, Alcam, Me1, Slc18a1,
Psmb8, Rad18, Ctc1, Hspb1, Ndc1, Slfn3, GM4961, Rtn4rl1, Abi2, Mbtd1, Shank2, Gar1, Them4, Cenpe, Coq7, Ppcs, Pfdn2, Cblc, Uchl3, Dctpp1, Pkmyt1, Sec63, Smco4, Nudt16, Gpc3,
Snx7, Ccne1, Alg8, Pspc1, Cyp1a2, Vegfa, Adtrp, Klf12, Psma5, Pcmtd2, Glrx3, Kif20b, Dhps, Csrp2, Ttc32, Mcm7, Guk1, Lmnb2, Eef1b2, Lin9, Smarca2, Usp2, Ptgr1, Hikeshi, Tubb5,
Myo5b, Fmo1, Nek6, Aass, Dcaf15, Abat, Traip, Adh1c, Rarres1, Tor1aip2, Gas6, Xpo1, Ammecr1l, Cdca3, Lonp2, Slco1b2, Mcm4, Cyp3a18, Nif3l1, Cdk2, Psma7, Rnd2, Siral2, Osbpl1a, Acot3,
Pgrmc2, Sh3gl3, Agmo, C8h3orf62, Pdia4, Ipo5, Cdca2, Cyp26a1, Pmm1, Anapc1, Slc28a2, Awat1, Ufd1, Cltb, Bcl3, Hdc, Fam117b, Mrto4, Sardh, Zwilch, Slc25a33, Cpsf6, Crem, Gpatch11, Asns,
Ptgfrn, Ifitm3, Polg2, Acly, Arpp19, Hectd1, Ndufa3, Cyp2j3, Espl1, L3hypdh, E2f5, Tbl3, Zwint, Nsa2, Aplp1, Hyal3, Angptl4, Abhd5, Abcg2, Mrps12, Rangrf, Aqp7, Ipo11, Ablim1, Tmem14c,
Hnrnpa1, Sdc4, Mnd1, Bccip, Serpina3n, Haus7, Mcts2, Prelid3b, Sult1a1, Hnrnpd, Ypel3, Cyp2j10, Depdc1b, Ube2c, Trim37, Ttc27, Pdia3, Cpsf2, Mmachc, Bfar, Rad23a, Plk1, Inmt, Ptprk, Asph,
Ect2, Hes6, Por, Gpr146, Ahsa1, Snrpa, Lmnb1, C5h1orf159, Rhob, Hsd17b12, Klf10, Sdc2, Fgr, Sult1c2a, Vldlr, Morc4, Mcm6, Polr2e, Sgk1, Pop7, Nfkbia, Hirip3, Mgme1, Tob2, Usp14,
Maob, Cacna2d3, Hsd11b1, Aurka, Aqp9, Ugt2b1, Cdkn2c, Chtf18, Tyro3, Abhd16a, Htra1, Cpt1b, Mpc2, Aldh1a7, Pamr1, Scrn1, Cfh, GM9833, Abcb1a, Abcc2, Chchd5, Adh4, Txnip, Hltf, Irf2bp2,
Acad11, Lsm2, Slc3a2, Itgb3bp, Nelfe, Rbis, Esr1, Rangap1, Taf11l1, Zdhhc2, Pyroxd2, Knstrn, Ide, Snx10, Lrrfip1, Pdxp, Enc1, Cep76, Samm50, Gtf2f2, Dnm1l, Hccs, Sox6, Fancd2, C2h3orf80,
Pdia6, Phlda3, Cyp7a1, Kif11, Nup43, Arhgap26, Efna5, Tmem120a, St8sia1, Prkab1, Pm20d1, Prmt5, Cenpq, S1pr1, Sgo1, Cdkl2, Tfam, Vwa8, Abhd14b, Usp38, Pon3, Acadvl, Kgd4, Polr1f, Sec24d,
Hdip1, Zfp292, Dcxr, Tmpo, Cep20, Lactb2, Naa10, Ccdc34, Gemin8, Gpr108, Tefm, Abcd1, Psmg2, Arhgef26, Xrcc4, Tex10, Kntc1, Prps1, Ctps1, C5l1, Atp2b2, Slc39a14, Acot7, Fen1, Tacc3,
Parl, Dcun1d5, Oplah, Cbx1, Cdkn3, Lpcat3, GM14744, Ttk, Apoa5, Cmtm8, Cdkl5, Wipf1, Acot4, Aarsd1, Slc27a2, Thnsl1, Ccnb1, Atox1, Gtf2b, Rad51b, Sack1d, Echdc3, Cyp17a1, Ccng1, Abhd1,
Orc6, Ptpa, LOC102546784, Hmgcl, Kif22, Sec22b, Bub1b, Slc17a3, Cct3, Acaa2, Srd5a1, Bmp8a, Slc43a1, Pcna, Ccna2, Acadl, Nbn, Atr, Cdc45, Csrp1, Sumf1, Ift57, Acat2, Hip1r, Errfi1,
Ino80c, Thumpd3, Gne, Pgam5, Ech1, Mgat4b, Vsig10, Slc16a1, Dusp22, Caprin1, Mecr, Zfp592, Lgals2, Krt23, Syf2, Poc1a, Ppil3, Mbl1, Xkr5, Cntrl
